Gene list: BC-85-QR33_0.01uM
Species: Homo sapiens
Database: Harmonizome dataset NIBR DRUG-seq U2OS MoA Box Gene Expression Profiles
Description: Dose=0.01uM, Encorafenib, Mutant Raf kinase B Inhibitors targeting BRAF (Novartis, 50922675)
Link: https://pubchem.ncbi.nlm.nih.gov/compound/50922675
Set type: drug perturbation
Association: gene-drug perturbation associations by differential expression of gene following drug perturbation
Measurement: gene expression by RNA-seq

Increased expression (6):
RPL35 TMEM258 RPL36 FAU LGALS1 RPS10
